Organism: Homo sapiens
Source: Harmonizome dataset LINCS L1000 CMAP Signatures of Differentially Expressed Genes for Small Molecules
Set type: small molecule perturbation
Association: gene-small molecule associations by differential expression of gene following small molecule perturbation
Measurement: gene expression by L1000 assay

Increased expression (17):
- MAFB (MAF bZIP transcription factor B)
- HSPA1A (heat shock protein family A (Hsp70) member 1A)
- HMOX1 (heme oxygenase 1)
- DNAJB1 (DnaJ heat shock protein family (Hsp40) member B1)
- BASP1 (brain abundant membrane attached signal protein 1)
- JUN (Jun proto-oncogene, AP-1 transcription factor subunit)
- S100A8 (S100 calcium binding protein A8)
- SFN (stratifin)
- SLPI (secretory leukocyte peptidase inhibitor)
- PCOLCE2 (procollagen C-endopeptidase enhancer 2)
- GCLM (glutamate-cysteine ligase modifier subunit)
- HSPA6 (heat shock protein family A (Hsp70) member 6)
- S100A9 (S100 calcium binding protein A9)
- NQO1 (NAD(P)H quinone dehydrogenase 1)
- NDRG1 (N-myc downstream regulated 1)
- SLC7A11 (solute carrier family 7 member 11)
- PPBP (pro-platelet basic protein)

Decreased expression (17):
- 1060P11.3
- AMOTL2 (angiomotin like 2)
- CCN2 (cellular communication network factor 2)
- CNN3 (calponin 3)
- COL5A2 (collagen type V alpha 2 chain)
- CTSH (cathepsin H)
- EFHD1 (EF-hand domain family member D1)
- KRT19 (keratin 19)
- METRN (meteorin, glial cell differentiation regulator)
- NEFL (neurofilament light chain)
- NFKBIA (NFKB inhibitor alpha)
- NT5DC2 (5'-nucleotidase domain containing 2)
- SOX4 (SRY-box transcription factor 4)
- SPARC (secreted protein acidic and cysteine rich)
- TCF4 (transcription factor 4)
- TRIM2 (tripartite motif containing 2)
- VCAN (versican)

Gene set: BRD-A56020723_CA-074-Me_PC3_6.0_h_10.0_um
